# BRD-K54134201

Organism: Homo sapiens
Source: Harmonizome dataset LINCS L1000 CMAP Chemical Perturbation Consensus Signatures
Set type: small molecule perturbation
Association: gene-small molecule associations by differential expression of gene following small molecule perturbation
Measurement: gene expression by L1000 assay

Increased expression (200):
EXOC2, PHKB, SLC39A8, TRIO, TRIM44, TAP2, ARHGAP1, LY75, PIGG, BTN3A2, ATM, KIF2A, SPG11, STX18, INTS9, ACSM3, COL14A1, PLCB4, C2orf68, EGFL6, CHRDL1, CLIP1, MSL3, DYNC1LI2, ANKS1A,
SETBP1, PLCE1, TMEM109, GUCY1A2, ZFYVE26, IDO1, RNF4, SRPK1, SEPTIN11, CH25H, SOHLH2, ACAD8, CHST2, H2BC12, PPT2, FNBP4, CDYL, BBS1, KIF13B, HEY2, MYOF, ERAP2, ASXL2, CLASRP, DPH2,
AIFM1, EMC2, MAP3K8, NCOA6, SPRY1, CYTIP, EPOR, KMT5B, TMEM131, TSC22D1, TTC28, MBTPS1, BTN3A3, UPF3A, HARS2, PTPRC, MAGEA3, POLA1, MTM1, MAN2B2, ECPAS, BACE1, STAT5A, ATXN2, TGOLN2,
SENP7, RBBP7, BHLHE41, FOXO1, NSD2, NFS1, NEK9, SKIC3, ARAP2, ZC3H11A, WASHC5, PLAGL2, MUC1, FBXL4, RTN4, LAPTM4B, ITGA4, TENM4, PURA, ADD1, SPART, SEC14L1, BLTP1, KCNMB3, FAM193A,
MFHAS1, SLAMF1, SMC3, OLFML3, PLPP2, NKTR, NELFA, LGR5, TSFM, LXN, STK26, ZCCHC24, NUDT13, PTGIS, ATXN7, PZP, TNPO3, SECISBP2, RALBP1, FSCN1, TFF3, SMARCC2, AHCYL1, TECPR2, ITK,
SMC1A, CLCN6, BICC1, RPA1, MAN2A1, C9orf78, SLC20A1, LRRK1, PITRM1, IRF1, ANKRD17, KANK2, PABPC1, SLAMF8, SRSF4, PDGFRB, CASK, MYLIP, SPATS2L, SETD1B, LAMC1, PRDM5, FASLG, CDC16, GNAQ,
CREBBP, LRBA, TFCP2, MCTP2, ALDH18A1, IGF2R, GOLGA3, SFTPB, CDK2, KAT7, PTGER4, HERC1, ACSL5, ZNF236, MAF, TMEM43, P2RX4, MOCOS, UPF3B, CLIC5, CCL13, ERAP1, DENND4A, HOXB5, LMF1,
NOAZFP, TIMELESS, TFPI, TP53BP1, IGF1R, MBOAT2, LPIN2, MAGEA12, KCNJ2, PCBP1, NT5E, PEX1, SEPTIN9, OLFML2B, MMP7, VCL, ZNF135, SLC12A8, LRP4, BTN2A1, WIPF1, MARK1, SRPRA, MXRA5, AFG3L2

Decreased expression (301):
PEPD, CEBPA, SNCB, SDHAF1, ANGPT4, CEND1, PKMYT1, EMC9, CENPBD2P, H1-3, MYBL2, COPE, DCXR, ABCB8, CREB3, REG1A, ADRA2B, ASGR2, POLD1, SCN2A, MCAT, PAX3, CNNM1, MBD3, P2RX2,
GID8, SMARCD2, KLK15, CA5A, TXN2, ZBTB48, TRABD, NCAPH2, EPHB4, DNMT3L, GFUS, SGTA, TOLLIP, GFRA2, GET1, RANGAP1, GRB2, CDCA3, BAK1, PITX3, GCAT, H1-1, PGPEP1, MAP3K10, ATP2B3,
CCK, PYCR3, SCNM1, ALX4, CBX8, ASIP, POLR2D, NKX2-8, CENPA, CPNE6, GRIN2C, SIKE1, LYL1, RBFOX1, GTF2A1, TAOK2, KHK, SPTB, BCAS4, PPP1R2C, AKR7A3, MTMR12, TM4SF5, TLX3, PSPN,
SULT4A1, GRM2, GNAO1, GRK2, PLEKHO1, TSSC4, SLC12A5, FKBP8, FANCC, BSG, TUBB4A, ACOT7, H1-4, HSPBP1, E2F1, KIF22, GUK1, AHDC1, BET1L, BFSP2, CEBPG, GPX4, GNAI2, TYROBP, GRIN1,
CYP4F2, RFC2, SLC25A10, FAM76A, REX1BD, MYCNOS, H2AC18, ATAD5, CA5BP1, TIMP2, TRPM8, SPHK1, SNN, SPI1, GP9, COX6A2, MT3, REG1B, GPS1, RAB40C, SIM2, SOSTDC1, THOP1, NDUFA9, KPTN,
SMARCB1, FTCD, MXD3, KLHL1, SNRPD3, NKX3-2, ZMAT5, ZNF669, KLHDC3, SEC14L4, MYBPC3, ARR3, ADGRB2, ABO, XPNPEP3, CENPM, AP4M1, MAPT, CUX2, C8G, NCS1, SLC27A5, CCDC85B, ZSCAN12, ABCG5,
ARHGDIG, PIAS2, ABHD8, NCF4, SRPK3, RBM42, SH2B2, NUP58, ACOT8, ST8SIA2, ATXN7L3B, MRPL2, TGM4, PDE11A, FSD1, PTPRK, ZNF79, RHBDD3, PRDM12, DOC2A, MAGEB2, VAX2, H2AP, PODXL2, ELP6,
EPCIP, MAPK8IP2, KCNE1, APOC2, RRP7A, CCNK, FAABTP, TERT, HS6ST1, UTF1, ONECUT1, HOXA6, ANG, CD300C, ADAM11, CCDC88A, TP53AIP1, ANKRD2, BTNL8, CELSR3, TEX13B, RIBC2, SIVA1, CASZ1, HUS1,
EIF4A1, OR10C1, PPP4C, THAP3, NFKBIB, EEF1A2, NUDT15, GPX1, FGF14, RECQL4, TAGLN, OGFR, ZC3H3, GRTP1, FZR1, NOC4L, ZFP36L1, NUDT1, SERPINA3, SSX2IP, DOK3, PREB, BORCS8, FOXB1, TARBP2,
MGAT1, LRP3, ALDOB, PPP2R5B, ATP5F1D, FGF6, SLC16A3, FBXL18, LINC01587, SV2A, HPCAL4, DDX49, DRG1, FAM120C, CACNA1B, CYP2C18, SNRPN, CRYBB2, MYL1, EXO1, TRIM46, SLC4A3, ABHD17A, CD300A, BRSK2,
SPC25, CACNB1, CLDN18, PTPA, TOM1L2, ROGDI, KCTD15, NDUFB8, TIMM10, BCL7A, CIRBP, FBXL15, SAMD4B, DDX6, KRT33A, WDR62, SNX11, CDK5, SPATS2, TPRA1, ILK, MYBPC1, PHKG1, MUC6, DSCC1,
CDT1, JMJD4, ANXA10, CPN2, FOXL1, HIRIP3, UBQLN4, RXFP3, DGKZ, GTF2H3, NXPH4, RAB30, TEDC2, EFNA3, XAB2, ARMC6, TFAP2B, MUC3A, MTTP, HSF4, UROS, KREMEN2, ATP4A, LANCL2, WNT16,
BCL7C
